Set: ACKR1
Species: Homo sapiens
Database: Harmonizome dataset LINCS L1000 CMAP CRISPR Knockout Consensus Signatures
Description: atypical chemokine receptor 1 (Duffy blood group) (NCBI Entrez Gene Database, 2532)
Link: https://ncbi.nlm.nih.gov/gene/2532
Set type: gene perturbation
Association: gene-gene associations by differential expression of gene A following perturbation of gene B
Measurement: gene expression by L1000 assay

Increased expression (250):
DNAJA3, TNNT1, ADO, AUTS2, ESR1, LRIG1, ANOS1, ABLIM1, MNAT1, SCAND1, NFATC3, PAPSS2, SCGB2A1, FKBP14, MAP7, REEP1, MECOM, GPM6A, BASP1, MSLN, SFTPD, MYH10, WNT5A, CRIP2, KCNS3,
SFTPA2, ARMCX2, SLPI, PHF20, HIP1, DOCK9, SFTPC, CHI3L1, TMSB15A, EDN1, TWF2, LOX, BCAT2, SOX11, S100A8, PRPF4, FZD10, ENPP1, DAXX, RSL1D1, LYPD1, CDS1, KAZN, MN1, CELSR1,
NREP, RPS5, MEIS1, GRAMD1C, IMPA2, DKK3, CYP4B1, KLK5, SEC14L1, LIMCH1, FOLR1, BAX, BAG1, RC3H2, MYOF, ZNF264, IQCK, LMO2, NIP7, GUSBP3, SYT17, RFC2, DCAF10, SLC1A1, CLU,
C14orf132, TIMM22, WIF1, CRYM, NXN, CELSR2, MRTFB, C1orf56, LAGE3, LMO3, GRB7, EMP2, RAPGEF5, FGFR2, EGFL6, CDR2L, BFAR, IGF1, PODXL, SPON1, EXPH5, TIMP1, USP7, OXTR, ST6GALNAC5,
SMARCD2, TNFSF10, HOPX, CCDC85B, C4BPA, BEX3, METRN, LY6E, EMX2, POLR2J2, PSRC1, IER5, PDE4B, COMT, TRAPPC3, DOK5, CPNE1, FCN3, MBOAT7, SYNJ2, PDAP1, NRGN, CTNND1, CSK, PTPN13,
RXRA, POLR2L, SCARB2, DPYSL3, KIF5B, OSMR, RNASE1, SLC35E2B, PTPRF, APMAP, PKP4, RTN2, ABCA3, PPA1, CHN1, UBXN7, RGS3, ADAT1, FLRT2, MYBPC1, FDPS, CYP2B6, NUDT9, UROS, ZKSCAN1,
SHB, SGK1, PFKM, CYBRD1, MB, ARPC5L, EDNRA, LPCAT1, EHHADH, DCAF7, DKK2, ACOT13, HMOX2, EMP3, PRAF2, PPP2R3A, CHRNA1, CALCRL, CD9, MEF2C, ANXA3, GALNT6, SLC34A2, DLX2, S100A4,
CDH13, OBSL1, GSTP1, ATP5MC2, CDH11, SH2B2, CX3CR1, TUBGCP4, SMC3, TFAP2A, SDHA, COPS6, MYL11, FBXW2, AQP4, WDTC1, COL4A1, RGS10, H2AC25, MYL1, MET, MTCL2, CARHSP1, MFAP2, PDP1,
ZNF652, BRD3OS, GPX1, ARL3, BHLHE41, NOTCH2NLA, AK5, TNNI1, SEMA6A, HBB, PDXDC1, IMPDH2, RFXANK, MAGI2, ANXA6, PPL, RPRD1A, IFT57, GJA1, HELLS, ZNF665, IQCE, ABCC4, GABARAPL2, OSBPL10,
KIFC1, BMP6, SCGB1A1, WWC1, ENC1, ABI2, PLK1, GSDME, CREB1, CSTPP1, TEX2, FBP1, ECM1, GSTM3, NEFH, PCLAF, KLHDC10, TSEN34, HINT1, HTRA1, ERC1, ORAI2, PCYOX1, CAMK1D, TSPAN12

Decreased expression (250):
IGFBP5, AKR1B10, HSPB1, RNF167, COL15A1, AGR2, CXCL12, TGFBI, REG1A, HSPA1A, CXCL2, COL6A2, ATF3, CXCL8, CXCL5, AEBP1, SFRP1, MGP, OLFM4, CDC20, CCL20, C1S, KRT19, CEACAM1, CXCL1,
SERPING1, RCAN1, ALDH1A1, S100P, REG3A, STC1, APOBEC3B, ALDH3A1, FYB1, H1-0, NID2, COCH, LCK, RARRES1, SRC, IKBKE, TCN1, S100A2, CCNA2, TMEM176B, DCK, CHGB, FABP5, GPX2, NR4A1,
ANPEP, CDH1, MMP1, IFI27, XIC, FCGBP, SPINK1, TFPI2, COL6A3, ADAMDEC1, GZMA, TAX1BP3, TUBB2A, CTSC, GCH1, IKZF1, SERPINB1, ADM, GATM, SNX10, YTHDF1, A2M, FOSB, MX1, TMX4,
EGR1, BIRC3, PLAU, MINK1, GALC, MAL, DUSP5, CXCL3, CD69, IMPA1, MAN1A1, CNN1, DCHS1, RORA, TMEM176A, MLXIP, TSPAN7, ZEB2, PALLD, CTSZ, HSD11B2, APOD, RRAGD, GEM, LGALS13,
GZMK, IFI44L, SORBS1, GZMB, SFN, GLS, PPARG, PLIN2, JCHAIN, PTGER3, IQGAP2, LMCD1, CD8A, ABCA8, CHPT1, TGFBR3, CCN2, TAC1, GPX3, PER1, GNA11, SERPINF1, HSP90AA1, S100A10, CMAHP,
RAB20, UPP1, RGS2, XPO7, CXCL10, EGR3, ATP1B3, TFF1, LPAR6, TBX3, GNG11, PRSS3, PDZK1IP1, PDZRN3, HLA-DQA1, NCAM1, PHLDA1, SCN3A, TMEM135, IL32, ITGA6, MMP7, PLXNC1, CCL19, SERPINA3,
STK26, CRYL1, CPM, GABRP, SERPINB9, STC2, SLC5A6, PFN1, CLCA4, CEACAM7, DUOX2, C1QA, IGFBP4, PLCL2, FABP1, AMIGO2, LGR5, PLVAP, MAGEA3, BAMBI, TMEM38B, SEC23A, LYST, C1QB, KRT8,
REG1B, MAGEA12, GPR171, STXBP2, GIMAP5, GCNT3, CD163, MGST3, ANGPTL4, RBPMS, THBS4, DNAJC6, PMEPA1, FBXO11, POLR2D, CTSH, IL2RG, ALDH1A3, DACT1, SERPINA1, CD3D, THSD7A, MXRA5, LAD1, C3,
HSPA6, COL6A1, ASPH, NIBAN1, LXN, LGALS9, PLOD2, DEPTOR, CST1, PTGDS, CPQ, NAMPT, PHYH, KRT15, CRABP1, ISG20, SAMSN1, TADA2A, MFSD1, ADGRE5, ECHDC2, MDFIC, PIGR, MUC5B, HTR2B,
PDK4, AKR1C2, TXNIP, ABCG2, ISLR, ABCB1, ITGAV, YWHAZ, CXCL13, MAN1C1, PLAGL1, TNC, SVIL, TGFB1I1, LCP1, WIPF1, B4GALT6, RHCG, GAL, SOX10, CHFR, PPM1B, BAG2, KLF2, ITK
